# clomipramine-3182

Organism: Homo sapiens
Source: Harmonizome dataset CMAP Signatures of Differentially Expressed Genes for Small Molecules
Set type: small molecule perturbation
Association: gene-small molecule associations by differential expression of gene following small molecule perturbation
Measurement: gene expression by microarray

Increased expression (99):
- ATP8B2 (ATPase phospholipid transporting 8B2)
- BLTP3B (bridge-like lipid transfer protein family member 3B)
- CAMK4 (calcium/calmodulin dependent protein kinase IV)
- CASKIN2 (CASK interacting protein 2)
- CBLIF (cobalamin binding intrinsic factor)
- CD47 (CD47 molecule)
- CDC14B (cell division cycle 14B)
- CDK13 (cyclin dependent kinase 13)
- CDK5R2 (cyclin dependent kinase 5 regulatory subunit 2)
- CES1 (carboxylesterase 1)
- CHN2 (chimerin 2)
- COL11A1 (collagen type XI alpha 1 chain)
- COL1A1 (collagen type I alpha 1 chain)
- COL3A1 (collagen type III alpha 1 chain)
- CPZ (carboxypeptidase Z)
- CRHR2 (corticotropin releasing hormone receptor 2)
- CRISP2 (cysteine rich secretory protein 2)
- CTAG2 (cancer/testis antigen 2)
- CXCL13 (C-X-C motif chemokine ligand 13)
- CYP17A1 (cytochrome P450 family 17 subfamily A member 1)
- CYP4F2 (cytochrome P450 family 4 subfamily F member 2)
- DIO2 (iodothyronine deiodinase 2)
- DLC1 (DLC1 Rho GTPase activating protein)
- DLX2 (distal-less homeobox 2)
- DUSP6 (dual specificity phosphatase 6)
- EFCAB6 (EF-hand calcium binding domain 6)
- EFEMP2 (EGF-like fibulin extracellular matrix protein 2)
- EML2 (EMAP like 2)
- EPHB2 (EPH receptor B2)
- FBXO40 (F-box protein 40)
- FRMD4B (FERM domain containing 4B)
- GAL3ST4 (galactose-3-O-sulfotransferase 4)
- GJA9 (gap junction protein alpha 9)
- GRM3 (glutamate metabotropic receptor 3)
- GRPR (gastrin releasing peptide receptor)
- GSK3A (glycogen synthase kinase 3 alpha)
- GYPB (glycophorin B (MNS blood group))
- H2AC15 (H2A clustered histone 15)
- HLA-DQB1 (major histocompatibility complex, class II, DQ beta 1)
- ICOS (inducible T cell costimulator)
- IL2RA (interleukin 2 receptor subunit alpha)
- IQCK (IQ motif containing K)
- ITGB3 (integrin subunit beta 3)
- KCND1 (potassium voltage-gated channel subfamily D member 1)
- KHDRBS3 (KH RNA binding domain containing, signal transduction associated 3)
- LIF (LIF interleukin 6 family cytokine)
- LILRB3 (leukocyte immunoglobulin like receptor B3)
- MAP1B (microtubule associated protein 1B)
- MAST2 (microtubule associated serine/threonine kinase 2)
- MATN3 (matrilin 3)
- MMP3 (matrix metallopeptidase 3)
- MTAP (methylthioadenosine phosphorylase)
- MUC5AC (mucin 5AC, oligomeric mucus/gel-forming)
- MYOD1 (myogenic differentiation 1)
- MYOF (myoferlin)
- MYT1 (myelin transcription factor 1)
- N4BP2L1 (NEDD4 binding protein 2 like 1)
- NAB1 (NGFI-A binding protein 1)
- NBR2 (neighbor of BRCA1 lncRNA 2)
- NR3C1 (nuclear receptor subfamily 3 group C member 1)
- NRXN2 (neurexin 2)
- NT5M (5',3'-nucleotidase, mitochondrial)
- OR2H1 (olfactory receptor family 2 subfamily H member 1)
- PCDHGA3 (protocadherin gamma subfamily A, 3)
- PHOX2B (paired like homeobox 2B)
- PIAS2 (protein inhibitor of activated STAT 2)
- PKD1 (polycystin 1, transient receptor potential channel interacting)
- PLEKHA2 (pleckstrin homology domain containing A2)
- PML (PML nuclear body scaffold)
- POU2F2 (POU class 2 homeobox 2)
- POU3F2 (POU class 3 homeobox 2)
- PRAMEF11 (PRAME family member 11)
- PSMB1 (proteasome 20S subunit beta 1)
- PTN (pleiotrophin)
- RHBG (Rh family B glycoprotein)
- RIPOR2 (RHO family interacting cell polarization regulator 2)
- RPL35A (ribosomal protein L35a)
- SCN2B (sodium voltage-gated channel beta subunit 2)
- SLC16A3 (solute carrier family 16 member 3)
- SLC25A30 (solute carrier family 25 member 30)
- SLC6A6 (solute carrier family 6 member 6)
- SMARCD1 (SWI/SNF related BAF chromatin remodeling complex subunit D1)
- SOX10 (SRY-box transcription factor 10)
- SQSTM1 (sequestosome 1)
- STRN (striatin)
- SVIL (supervillin)
- TDRKH (tudor and KH domain containing)
- THBD (thrombomodulin)
- TMEM63A (transmembrane protein 63A)
- TRD (T cell receptor delta locus)
- TYRO3 (TYRO3 protein tyrosine kinase)
- USP29 (ubiquitin specific peptidase 29)
- VCX2 (variable charge X-linked 2)
- WDR4 (WDR4 tRNA N7-guanosine methyltransferase non-catalytic subunit)
- ZBTB20 (zinc finger and BTB domain containing 20)
- ZNF440 (zinc finger protein 440)
- ZNF45 (zinc finger protein 45)
- ZNF76 (zinc finger protein 76)
- ZNF862 (zinc finger protein 862)

Decreased expression (99):
- ACSF2 (acyl-CoA synthetase family member 2)
- ALOX5AP (arachidonate 5-lipoxygenase activating protein)
- ANKFY1 (ankyrin repeat and FYVE domain containing 1)
- ARHGDIB (Rho GDP dissociation inhibitor beta)
- ARHGEF6 (Rac/Cdc42 guanine nucleotide exchange factor 6)
- C5 (complement C5)
- CAMK1 (calcium/calmodulin dependent protein kinase I)
- CAPN15 (calpain 15)
- CCNO (cyclin O)
- CCP110 (centriolar coiled-coil protein 110)
- CCT6B (chaperonin containing TCP1 subunit 6B)
- CD53 (CD53 molecule)
- CHRM3 (cholinergic receptor muscarinic 3)
- CHST11 (carbohydrate sulfotransferase 11)
- CILK1 (ciliogenesis associated kinase 1)
- CLCN6 (Cl-/H+ antiporter 6)
- CRADD (CARD and death domain containing adaptor protein)
- DCAF13 (DDB1 and CUL4 associated factor 13)
- DENND2B (DENN domain containing 2B)
- DNMT3A (DNA methyltransferase 3 alpha)
- DYRK3 (dual specificity tyrosine phosphorylation regulated kinase 3)
- EGLN3 (egl-9 family hypoxia inducible factor 3)
- EIF5A2 (eukaryotic translation initiation factor 5A2)
- ELP6 (elongator acetyltransferase complex subunit 6)
- FAM114A2 (family with sequence similarity 114 member A2)
- FBXO46 (F-box protein 46)
- FGF23 (fibroblast growth factor 23)
- FPGS (folylpolyglutamate synthase)
- GABPA (GA binding protein transcription factor subunit alpha)
- GMPR (guanosine monophosphate reductase)
- GTF3C5 (general transcription factor IIIC subunit 5)
- HIVEP3 (HIVEP zinc finger 3)
- IFT54 (intraflagellar transport 54)
- ITGA3 (integrin subunit alpha 3)
- KRT13 (keratin 13)
- LDAF1 (lipid droplet assembly factor 1)
- LDHB (lactate dehydrogenase B)
- LIN7B (lin-7 cell polarity scaffold B)
- LMO2 (LIM domain only 2)
- LRRC37A3 (leucine rich repeat containing 37 member A3)
- LSM14B (LSM family member 14B)
- LYZ (lysozyme)
- MBTD1 (mbt domain containing 1)
- MC1R (melanocortin 1 receptor)
- MMP15 (matrix metallopeptidase 15)
- MTNAP1 (mitochondrial nucleoid associated protein 1)
- MUC3A (mucin 3A, cell surface associated)
- NEAT1 (nuclear paraspeckle assembly transcript 1)
- NFKBIB (NFKB inhibitor beta)
- NPIPB3 (nuclear pore complex interacting protein family member B3)
- NSD1 (nuclear receptor binding SET domain protein 1)
- NUDT13 (nudix hydrolase 13)
- NUDT18 (nudix hydrolase 18)
- NXPH4 (neurexophilin 4)
- OTUB2 (OTU deubiquitinase, ubiquitin aldehyde binding 2)
- OVGP1 (oviductal glycoprotein 1)
- PC (pyruvate carboxylase)
- PDZK1 (PDZ domain containing 1)
- PITPNM1 (phosphatidylinositol transfer protein membrane associated 1)
- PLEKHO2 (pleckstrin homology domain containing O2)
- PRR15L (proline rich 15 like)
- PTK6 (protein tyrosine kinase 6)
- RIGI (RNA sensor RIG-I)
- SCMH1 (Scm polycomb group protein homolog 1)
- SCUBE2 (signal peptide, CUB domain and EGF like domain containing 2)
- SDC3 (syndecan 3)
- SEMA4A (semaphorin 4A)
- SERPINA5 (serpin family A member 5)
- SFT2D2 (SFT2 domain containing 2)
- SIRT6 (sirtuin 6)
- SLC16A2 (solute carrier family 16 member 2)
- SLC2A8 (solute carrier family 2 member 8)
- SLC67A1-AS (SLC67A1 antisense RNA)
- SLC68A1 (solute carrier family 68 member 1)
- SPAG4 (sperm associated antigen 4)
- SPIDR (scaffold protein involved in DNA repair)
- SREK1IP1 (SREK1 interacting protein 1)
- SRGN (serglycin)
- SYCP2 (synaptonemal complex protein 2)
- SYT17 (synaptotagmin 17)
- TBL1XR1 (TBL1X/Y related 1)
- TET3 (tet methylcytosine dioxygenase 3)
- THRAP3 (thyroid hormone receptor associated protein 3)
- TIGD6 (tigger transposable element derived 6)
- TMEM62 (transmembrane protein 62)
- TNS2 (tensin 2)
- TRPV6 (transient receptor potential cation channel subfamily V member 6)
- TSPYL2 (TSPY like 2)
- UPK3B (uroplakin 3B)
- WDR25 (WD repeat domain 25)
- WDR91 (WD repeat domain 91)
- WNT10B (Wnt family member 10B)
- ZBTB25 (zinc finger and BTB domain containing 25)
- ZBTB6 (zinc finger and BTB domain containing 6)
- ZNF16 (zinc finger protein 16)
- ZNF227 (zinc finger protein 227)
- ZNF365 (zinc finger protein 365)
- ZNF442 (zinc finger protein 442)
- ZNF778 (zinc finger protein 778)
